Organism: Mus musculus
Source: Enrichr library Gene Perturbations from GEO
Set type: genes differentially expressed after knockdown, knockout, mutation or overexpression of the named gene
Resource: http://www.ncbi.nlm.nih.gov/geo/

Up-regulated or higher (323):
BC030336, Mef2c, Sv2b, Vdac1, Uqcrh, Arl6ip1, Ctss, Uba52, Arl6ip5, Mtpn, 3110073H01Rik, Eid2, Purb, Junb, Mpnd, Pten, Pura, 9630010G10Rik, Rpl17-ps10, Cntn1, Rps12, Camk2n1, Avp, Timm10, Rpl27a,
Cep19, Hprt1, Slc35b1, Akap11, Rufy3, Cox6c, S100b, Ndufa5, Srp9, Ccl27al, Hpf1, Ndufv2, Gm10268, Nsfl1c, Mindy2, Polr2g, Basp1, Grm5, Pdcd5, Rps17, Polr2k, Timm8b, Srp19, Sumo2, Rnf11,
Sec61g, Camta2, Tpt1, Bpnt2, Pygb, Hint1, Ccl27b, Map7d2, Cox14, Rps18, Atp6v1d, Erdr1x, Sfr1, Fkbp3, Ndufb7, Wdr82, Rpl31-ps12, Atp6v1c1, Psma3, Gm8225, Ino80, Rps11, Ctsd, Fut9, Rnf14,
Txn1, Matr3, Smdt1, Ddx3x, Chchd1, Tceal9, Rpsa, Rps21, Actb, Tspan3, Saraf, Gabra4, Nap1l2, Cdc50a, Ubl3, Snca, Sub1, Atp1b1, Pja2, Dynlt3, Rab6a, Gm5805, Rps26, Gm5526, Pebp1,
Atp5pf, Rab5c, Pomp, LOC100504949, Eef1b2, Vxn, S100a16, Cops9, Rab15, Hopx, C1qbp, Msantd4, Fam81a, Fkbp2, Eif3e, Emc2, Ndrg4, Tbcb, Tusc3, Nr4a1, Mcts1, Rps6-ps4, Uqcrb, Atp2b1, Dnajb14,
Selenot, Eif4a2, Pmch, Rps27rt, Arc, Tbca, Pcp4, Rbbp7, Gria2, Cfdp1, Cox7a2, Vcp, Atp5pb, Bcap29, Serpine2, Prl, Map2k1, Ero1a, Grn, Rps14, Gda, Atp6ap2, Snrpg, Rpl11, Atp5mj,
Ptp4a2, Rpl7a, Rtn1, Rbfox1, Rpl39, Npy, Gm9790, Uqcrfs1, Efhd2, Nudt3, Rpl13a, Rps27a, Lamtor3, Psma5, Il2, Kif5b, Lrp11, LOC100044627, Arln, Evi5, Cnbp, Cntd1, Srp14, Tmem184c, Rps3a1,
Ostm1, Dctn3, Vti1b, Paip2, Tma7, B230337E12Rik, Peg3, Kifap3, Tomm5, Ndufa1, Psmd14, Cmpk1, G3bp2, Acat2, Pet100, Syt4, Rpl34, Chgb, Ndufa6, Snap47, Pantr1, Rbx1, Eeig2, Myl6, Ndufb4c,
Serpini1, Dusp1, Ndufb3, Hexb, Gabrb2, Snx3, Mpc2, Tuba1b, Taf13, Pcnp, Npc2, Rnf227, Bnip3, Gng10, Pcdhb9, Cnih1, Eif5, Igip, Qdpr, Snhg8, Nedd8, 9630041G16Rik, Ndufc2, BC031181, Rpl22l1,
Rps28, Rps3, Hax1, Ppm1k, Bnip3l, Rps23, Sgtb, Eif2b4, Gm10221, C1qa, Rasl11b, Egr1, Gm5859, Gm6402, Tmsb4x, Npm1, Rgs17, Nckap1, Arl1, Bhlhe22, Camkv, Prxl2b, Rpl17-ps9, Bccip, Sesn3,
Ncald, GM3601, Hba-a2, Pik3r4, Hycc2, Tmx4, Fos, Dnaja1, Rpl36al, Tspyl4, Lamtor1, Grm3, Tyrobp, Slc30a3, Selenos, Snx17, Atp6v1a, Naa38, GM19558, Vbp1, Noct, Ccl21a, Rpl41, Selenop, Timm23,
Cox7a2l, Gm13430, Gm12481, Psmb6, Pld3, Eid1, Cyc1, Oaz1, Trappc6b, Morf4l1-ps1, Rgs5, Slc25a46, Mrpl41, Hexa, Rps18-ps6, Ndufa8, Uqcrc2, Arpc2, Plp1, Gm16374, Mdh2, Rpl5, Dek, Pcna, Sumo1,
Rprd1a, Alcam, Prpf19, Rps8, Gm3373, Atp5me, Dhx30, Smim13, Napb, Cacybp, Gpx4, Rpl23, Akirin1, Gas5, Ndufa13, Zranb2, Plcxd2, Hbb-b1, Rpl6, Eef1a1, Micos10, Sdhb, Wdr45b

Down-regulated or lower (277):
Skp1, Nptx1, Gprc5b, Sgk1, Ptn, Scg3, Hpcal4, LOC100503055, Cap1, Calm3, Psmc4, Ppp1cb, Chn1, Syt1, Rabac1, Nrsn1, Itm2c, Ppp1r1b, Map1lc3b, Celf4, Gng3, Dmxl2, Clip3, Pink1, Ntsr2,
Rtl8a, Klc2, Psap, Kif1a, Tubb2b, Atp1b2, Olig1, Clu, Eif4a1, Syn1, Scd2, Psd, Gm4076, Itm2b, Cnih2, Rad21, Ubb-ps, Cxcl14, Tmem278, Rplp0, Dennd5a, Phyhip, Rps20, Rps13, Prkar1b,
Brsk1, Cspg5, Ptgds, Cdk19, Sez6l2, A730034C02, Gm2710, Plpp3, Rpl14-ps1, Kif5a, Rnf167, Rnf5, Hspa8, Gpi1, Eef1a2, Mal, Atp6v0d1, Mag, Slc25a18, Scg5, Apod, Vamp2, Scrt1, Spock2, Nnat,
Kcnj10, Gad1, Fa2h, Atp1a2, 2900097C17RIK, Septin4, Myo5a, Fgf13, Egr3, Enpp2, Smim45, Arid1a, Ca2, Gng7, Mink1, Cd81, Rph3a, Ttc7b, Sult4a1, Mobp, Cnn3, Kcnab2, Mpp2, Gh, Ywhab,
Thy1, Nrgn, Atp1a3, Prkar1a, Septin5, Hpca, Lasp1, Ptma, Cldn10, Mt3, Igfbp2, Ttyh1, Rpl4, Gde1, Caly, Ywhag, Sptbn4, Eno1b, Gpm6a, Tppp, Nat8l, Slc25a23, Phactr1, Diras2, Iqschfp,
Gorasp2, Snrpn, Zfp365, Prkcb, Kifc2, Rraga, Gapdh, Pea15a, Got1, Plekhb1, Rbfox3, Cbx6, Prdx6, Rac1, Rhoa, Gabarap, Cst3, Camk2b, Ccni, Sncb, Rab10, Stxbp1, Scd1, Eno2, Atp5pd,
Ckb, Lgmn, Phyhipl, Cltc, Chchd10, S1pr1, Tbr1, Tecr, Uqcrc1, Mdh1, Pgam1, Grk2, Hsp90b1, Wdr1, Strn4, Cnp, Syt16, Dbp, Prpf8, Tubb4a, Ubc, Rpl28, Nsmf, Ptms, Mog,
Rapgef2, Kcnk1, Tpi1, Epn1, Aplp1, Ncdn, Abhd4, Ube2e1, Scn1b, Pfn1, Atp5f1b, Eif3f, Caln1, Pls3, Mlc1, Dynll2, Fth1, Epas1, Pltp, Atp2b2, Ddn, Slc17a7, Adcy1, Cck, Tle5,
Pla2g7, Cldn11, Map1lc3a, Atp5mk, Ywhae, Arf3, Gnb1, Cox4i1, Laptm4a, Gstm5, Mbp, Tspyl1, Arpc4, Rasd2, Fbxl16, Mgst3, Cplx1, Tuba1a, Gabarapl1, Pcdhga10, Gja1, Plppr2, Aco2, Rasgef1b, Lamp1,
Sptbn2, Lynx1, Tmsb10, Glul, Ttr, Csrp1, Gpr37l1, Cog7, Sparcl1, Efhd1, Rpl32, Actn4, Map2, Prnp, Ppp1ca, Ctxn1, Dpysl2, Ubl7, Rtl8c, Mlf2, LOC100503721, Tsc22d3, Gm12508, Atp5po, Xbp1,
Myo18a, Bsg, Rhob, Fau, Cryab, Nptn, Mt2, Cox6a1, Serinc1, Selenow, Mapk10, Tspan2, Mapre2, Fam107a, BC094435, Ncs1, Amfr, Sparc, Tspan7, Olfm1, Adgrl1, Cfl1, Clasp2, Nfix, Pcsk1n,
Itpr1, Slc2a1

Gene set: Psap hypomorphic prosaposin deficiency mouse GSE8307 sample 2509
Study: GSE8307
